Organism: Homo sapiens
Source: Enrichr library Microbe Perturbations from GEO
Set type: genes differentially expressed after infection
Resource: http://www.ncbi.nlm.nih.gov/geo/

Up-regulated or higher (319):
HLA-C, RNF149, CXCL1, ITGAV, RFTN1, SH3BP5, SERPINE1, GREM1, DNAJC3, HCK, RHBDD2, RAB13, YWHAG, NDRG1, NDP, ATP6V1E1, PNRC1, CCL18, HLA-F, GZMB, FURIN, ARL6IP5, AMD1, NCF2, LILRA3,
TXNRD1, PPIF, TMBIM1, AKR1B1, NQO1, LAPTM5, HTRA1, CHI3L1, RAC2, TYROBP, SRGN, NAMPT, IL1RN, HEXB, CHMP5, CCL5, RFLNB, IFITM2, FAM107B, ALCAM, BID, MUCL1, CEBPB, SDC2, S100A8,
RPS6KA1, FBXO6, SPPL2A, SAT1, TNFAIP2, MGAT1, MMP9, GLRX, UXS1, OAZ1, TBX21, LGALS3BP, CTSH, CYP1B1, ITGB7, SLC7A11, MLF2, HSPA5, ISCU, MMP14, SNX10, PTGES, MX1, SDF4, RILPL2,
CXCL16, G0S2, TUBA4A, HLA-J, HSPA1A, NCF1, YWHAQ, CES1, PLD3, GPX4, CD14, BTG1, ICAM1, KYNU, MCL1, VASP, MSANTD3, ANXA1, RAB10, CCL23, PLA2G7, GLIPR1, HSP90AA1, CHST2, IL10RA,
ITGB8, HK3, CSF2RB, PTMAP5, C3, PRAG1, MICAL2, CD83, AQP9, ACADVL, ATP6V0E1, PSTPIP2, GCH1, NCF1C, BABAM2, CD53, APLP2, BZW1, GPC4, PSME2, CDC37, IER3, G6PD, PSMA6, IL13RA1,
MS4A7, TNF, HSP90B1, EMP3, B2M, INHBA, IFITM3, ALOX5AP, LY6E, CCL15-CCL14, FAIM, MCEMP1, FLNA, IFI6, CYP27B1, MMP19, SLAMF8, ELOVL1, ARF4, MRPS6, ID2, CYB5R3, GBP1, COXFA4L3, FERMT3,
CTSB, IDO1, SQOR, SLC2A6, NIBAN2, SLC31A2, UPP1, MFSD12, C1orf122, ACTN1, TREM1, CTSL, MMP3, CCL20, NFKBIA, QPCT, LAPTM4A, SRXN1, RAP1B, SLAMF7, CCR7, S100A9, TLR2, SLC15A3, SLC7A7,
HLA-E, TIMP1, RNASE6, ACSL1, GLA, CXCL3, GSTO1, EPOP, TOMM40, CD82, CHSY1, ZMPSTE24, VMA22, ATP6V0B, MSC, NCOA4, RNASEK, EFHD2, GRINA, SIRPA, SLC3A2, IL7R, SCG5, SUSD6, MARCKS,
OST4, PDIA6, CD55, EVI2A, DUSP6, H2AC19, KCNN4, HLA-G, VNN1, PPP1R18, SELENON, TMX2, TLR1, ANPEP, ARPC3, SOD2, CCL4, OGFRL1, RPN2, ACSL5, MMP1, PIM3, PSMB9, CCL1, HIGD1A,
FKBP5, SPNS1, MGLL, CXCL5, TFRC, RDX, SLC27A3, TNFAIP6, HLA-B, HIF1A, CXCL8, PLIN2, GRB2, LAP3, ATP6AP1, HBEGF, ADPGK, SPHK1, TDP2, HSPA8, CSF1R, NPTN, SLC1A2, ANXA5, SDS,
S100A4, IFI30, EMILIN1, DHRS9, CYBA, RHBDF2, ALAS1, NINJ1, DUSP5, TMEM205, TXN, SLC43A3, HLA-A, NDRG2, PLAUR, MRC1, ATOX1, PAPSS1, TMT1B, MAFF, TAP1, SIGLEC15, CLEC5A, CCR1, ADAMDEC1,
ALDH2, AKR7A2, PEA15, CLEC4E, P4HB, DNAJA1, ACP2, IL1B, GRAMD1A, EPB41L3, CLN5, CREG1, TKT, CCND3, EBI3, NDUFB3, SDHD, TNFAIP3, CTSD, PROCR, SSR2, S100A6, SERPINB2, TMEM176B, FCER1G,
TNIP1, CSTA, ITGA5, HOPX, IGFBP6, MANF, ATP1B3, CCL3, SDC4, CCL22, CMPK2, SHISA5, MMP7, EIF1B, NOMO2, PPBP, PILRA, GBA1LP, CIAO2B

Down-regulated or lower (281):
RPL36A, RPS9, NPM1, ANXA4, SOD1, PRXL2B, LOC100509635, NAA50, DCAF6, HSD11B1, CAPNS1, UBA52, LAMTOR5, PTGDS, HTRA4, BCAT1, LGALS1, RPS14P3, CTSK, APOE, UCP2, RPL31, SH2B3, HAMP, GPNMB,
HLA-DRA, GSTM2, RPL5, COTL1, RPL7, RPL24, HMGN2, CST3, NRAS, HLA-DRB3, SHTN1, LGALS9, BTF3, SUCNR1, COL8A2, MICAL1, MT1E, NOP10, YBX1, HLA-DRB5, RPSA, C1QC, FCMR, FN1, CSTB,
IARS1, FCHO2, GABARAPL2, EIF3L, PPT1, TGFBI, LY86, MMP12, TREM2, TUBA1A, LY96, RPL12, RPS16, C19orf53, RPL37, RPS14, EIF3E, EEF1A1, C6orf62, BNIP3L, RPS29, GUSB, NAGK, RPS6, RPL4,
WDR82, MREG, RPS2, PABPC3, CKS2, HMGN3, APOC1, RPL10, TNFSF15, CLIP4, PSAT1, MYADM, GPAT2, HNRNPA1L2, KPNA2, RPS24, LOC100131993, GSDME, PALLD, RPL10A, RPS3A, MTMR1, RPS3, HPGD, HLA-DQA1,
RAN, MORF4L1, SELENOP, ATF4, EIF4H, CCNG1, HIGD2A, RPL21, CD4, RPS4X, RPL18, CYP27A1, GABARAP, SLC7A5, C1QA, H2AZ1, RPL19, RPS25, RPS8, PRKACB, GCLC, GJB2, LIPA, LGALS2, RPS27A,
SLC25A5, APOC2, NAP1L1, CYFIP1, FCGR1BP, KCNJ5-AS1, RPS15A, RPL13A, NIPSNAP2, FCN1, GTF3A, RPLP1, RPL32, HLA-DMA, RPL26, EEF1G, MT-CO1, HADHB, NPL, ATP5F1B, EMP1, ATP6V0D1, RRAGD, GPX3, HLA-DRB1,
ACAT2, EIF4B, RPL36, DNASE2B, RPL23A, IVNS1ABP, GNG10, LOC100133583, RPL27, LGALS3, RPL13, RPL30, PABPC4, MNDA, RPL9, RPS27, TDRD3, HLA-DMB, TUBA1B, SCP2, RPS15, CALM3, SLC29A3, PAQR8, RPS17,
FAU, RPS5, TPT1, ZYX, PI4KAP1, CTSS, SGK1, RPS18, CSDE1, TOMM7, RPL22, ATP6V1A, SPARC, LDHB, MPEG1, RPS7, GASK1B, UGCG, RPS23, ANXA2P2, ATP6V0D2, MIF, GNAS, RPS21, PRDX6,
RPL17, RPS12, ITGA3, RPL13AP6, RPS11, F3, BLVRB, RPL37A, PLTP, PABPC1, FUCA1, RPL11, RPL7A, RPL29, LTA4H, NACA, CD302, GALNT12, EEF2, MT2A, MT1HL1, GMFB, RPL23, RPS19, SLC26A11,
MT-ND3, FABP5, DYNC1I2, RPL39, PRDX4, RRM2, SH3BGRL, SDHAP1, VAT1, RACK1, CD74, CNBP, NCAPH, RPS13, CORO1C, HLA-DPA1, RPS4Y1, SLC28A3, RPS20, ITGA6, RPL8, ARMCX6, KIAA0930, HLA-DRB4, RPLP0P6,
NDUFB9, SLC25A6, FABP4, MT-CO2, AP3S1, RPL14, RPL18AP3, PHB2, NME1-NME2, ADA2, MXI1, EVL, RPLP0, CD52, DBI, CEBPA, VAMP3, ALDH1A1, MT-CO3, RPL15, AMZ2, TUBB, RPL34, RPL3, ACP5,
NDUFA1, IGSF6, EEF1B2, S100A11, SNRPD2, RPL27A

Gene list: Staphylococcus aureus_human_monocyte-derived macrophages_GDS4931_microbe:61
Study: GDS4931
